# CPC013 HEPG2 6H-BRD-K48950795-10.0

Organism: Homo sapiens
Source: Enrichr library LINCS L1000 Chem Pert
Set type: genes differentially expressed after treatment with a drug or compound
Resource: https://clue.io/

Up-regulated or higher (42):
ABCA1 ACKR4 ADH5 AK2 AKAP6 ARHGAP35 ARRB2 ASMT B4GALT1 B4GALT7 BAHD1 CARMIL1 CD40 CDH17 CIB2 CLCNKB CLDN7 CLN5 CMPK1 COCH CPS1 CPS1-IT1 CUL5 DHX38 DSG2
EGF ESYT1 ETAA1 EYA2 FPR3 GATA3 GYG2 HCG4 HLF HLTF MAPKAPK2 MEST NAXD NPRL3 NTRK2 RPL23AP7 WDR26

Down-regulated or lower (23):
CRTAP CCNB1 TXNRD1 ID4 PIGH IPO9 ASS1 SINHCAF IL13RA1 HTR3A KHDRBS3 CDK3 PRY KAT7 IL16 HMOX1 ARHGEF10 TLE1 PGGT1B EED SYT1 CUL9 GATA1
